G0S2
Homo sapiens, Harmonizome dataset LINCS L1000 CMAP CRISPR Knockout Consensus Signatures

G0/G1 switch 2.  (NCBI Entrez Gene Database, 50486)

Link: https://ncbi.nlm.nih.gov/gene/50486
Set type: gene perturbation
Association: gene-gene associations by differential expression of gene A following perturbation of gene B
Measurement: gene expression by L1000 assay

Increased expression (250):
RPS4Y1 EIF1AY CRIP1 PUF60 CXADR STEAP1 BIK DSP KDM5D COL11A1 SORD CXCL3 ZBTB35 EPCAM TOX3 S100A2 KLF6 SYBU ATF3 SHTN1 SLC26A3 AMACR TFF3 CSTA DMAC2L
EMP1 CLEC11A VEGFA CXCL8 MLF1 SCNN1A TRAPPC3 PLAU IL6R MCL1 KLF9 BIRC2 TCIM IRS2 ATG3 DDX3Y FERMT1 RETREG1 LEF1 H2AC6 SLC35F2 PHLDA2 SATB2 CYB5A MAP7
MAFB ACKR3 CKS2 F13A1 PTER GAL CD99 TCTA CRK KLF4 PTGES MAPKAPK5 APOLD1 CHKB PMP2 PLAUR MIR22HG MYO6 PI3 MXRA5 PMAIP1 CDH1 PTPRN2 MCUR1 ITGAV
UGT2B17 CEACAM5 CDC42 AKIRIN1 COMP NAMPT BIRC3 COBL GADD45B SLC35A5 C8orf33 ANOS1 NLRP2 LYRM4 TMEM230 DNAJC12 HSPA1A DUSP10 CLDND1 SOX9 ATP6V1A GPM6B TMEM14A USP9Y SFRP4
COL10A1 WASHC3 CHMP1B HMGCS1 GPRC5A EREG HACD3 CTNNB1 PCSK5 EGR1 MARCKSL1 MAP4K4 H2BC5 JUNB CHPT1 CLDN7 THY1 ADA SLC25A46 CHIC2 HSD11B1 TNFAIP6 FCGBP GLIPR1 MNDA
FZD7 LRRC15 CST6 LY75 MMD RBM47 ITGBL1 CXCL5 NUDT4 SLC4A4 GOLM1 SEMA6A GDE1 S100A10 RGCC SIRT3 INHBA TYRP1 OLFML2B TSEN2 MRPL42 TBL1XR1 HILPDA DAZAP2 CAB39
TNFAIP3 FA2H ANXA2P2 ZNF281 SSX1 PTCH1 RAB11FIP1 SLC7A11 AQP4 PMEPA1 YWHAE TPD52 TSPAN31 ZNF573 SLC12A2 LIMCH1 APOBEC3B PFKP GPX1 PER2 ATP6AP2 SERPINB5 TSC22D1 REL AGR2
SMCO4 RIN2 DERA HSD17B8 TSPAN8 KLK7 SELENOP LSM1 ZNF302 CXCL2 UGT2B28 YWHAB CD9 SAT1 AREG CSTB SET NREP PGAM1 TMEM176B HERPUD1 BCAS1 PON2 MIPEP SERINC5
DDX11 ESRP1 CCN3 MAPKAPK5-AS1 EFNA1 LZTFL1 NEBL MED1 RBBP4 TAF1D ARL14 TMEM267 SRPX2 EDNRB ZNF652 ELL2 BMAL1 PAWR MYCL PBX3 CTNNAL1 OLR1 TCF7 EGLN3 PKP2
SNAPC3 S100A14 PGGHG SLC1A3 FZD5 ANXA5 JPT1 PNMA1 ARF6 FOXG1 ZNF586 SPON1 ITFG1 CTSZ ALDH2 TTTY15 SLC16A1 BPHL CYC1 YAP1 AGT TM4SF1 SPINK5 TMEM9B TTC17

Decreased expression (249):
XIC, SFRP1, APOD, AKR1C3, A2M, GPNMB, RGS4, FABP4, PROM1, CASP10, AKR1C2, DLK1, PMM2, CXCL12, CXCL14, AKR1C1, MEIS2, TIMM9, ANPEP, ARMCX1, PPP1R3C, DPYD, ALDH1A1, GNAS, HPGD,
HLA-DPA1, SPRY1, NIBAN1, TGM2, SMC1A, TSPYL5, TAGLN, RTN2, TNS1, LPAR6, IL13RA2, TGFBR3, TFPI2, FHL1, RGS5, SVIL, SYNM, C7, FZD6, TCN1, ID1, FAM3C, MGLL, CREB3L2, PLIN2,
AQP1, DES, ADGRL2, MGP, GYPC, MATN2, TIMP3, NID1, ETV5, MN1, SERPINA3, SLC6A8, LGALS3BP, ZEB1, ADH1B, IRAK1, CD74, SPRY2, NEFM, SLC35E2B, KANK1, RPIA, CAPN6, CD36, CRISP3,
NUCB1, GAS1, OBSL1, ZNF512B, PEG3, SRPX, DKK1, SLC6A14, PPP1R1A, LYZ, RNH1, LDOC1, FAM30A, DMBT1, VTCN1, SUCO, MYH11, PLCB1, FBLN1, WFS1, IDO1, RERE, ABCA8, SEMA3C, AZGP1,
LMOD1, TXNIP, ACTG2, AKR1B10, TLE4, EMX2, TENT4A, GYS1, TENT5A, SPEN, IRAG2, TGFB1I1, BLTP2, MBOAT7, ANXA4, TNNI2, MIA, TIMP1, LSM5, MYH10, ELF5, CHRDL1, LAMP5, GDPD3, AP3D1,
OXTR, ISOC1, SNCA, COL2A1, CX3CL1, ALDH1A2, EEF1A2, CCL5, AKAP12, NES, SPART, RGL1, PIEZO1, CNN1, SRM, DEFA5, ANP32E, CD320, FMO2, MLEC, SAMSN1, TPBG, PTGIS, DYNLL1, NFASC,
CCNG1, EOLA1, SCUBE2, CEP15, IKZF1, MEN1, RNASET2, MOXD1, POLE, NME4, LMNB2, GLS, SNAP25, CD48, CXCR4, KDELR1, IDH2, FBP1, MYBPC2, ADCY1, CLEC2B, SUPV3L1, ZMIZ1, G6PD, POLR2D,
POSTN, TNFSF13B, ADGRG6, FBL, SOX11, BCR, AGPAT5, MACF1, MBNL1, EOLA2, LMO2, LRPPRC, PEG10, GRWD1, NBPF10, MFAP5, NR2F2, KANK2, GPX3, DKC1, VWF, ELOVL2, PRSS8, ANKRD46, INAVA,
HUWE1, ERLIN1, SH2B3, SHMT1, FNDC3A, C3, CTNND1, GPC3, NPRL2, MLLT11, ICMT, AGRN, STUB1, CCL21, PPP2R3A, LAMB1, MTHFD1, STARD7, PRAME, INA, MDFIC, SERPINF1, TSPAN7, SLCO4A1, NCAM1,
ZIC1, FASN, TSLIG3A, TBC1D9B, SLC1A5, SLC22A17, SLC24A3, PLD3, PPM1F, SSR4, CXCL9, PDLIM7, SPRY4, PLXNB2, MPRIP, SPPL2B, CYTL1, YKT6, H2AZ2, PRMT1, LUM, PNMA8A, CHD1L, C1QA
